CRCGN014_HEPG2_3H:N15
Homo sapiens, Harmonizome dataset Carcinogenome Chemical Perturbation Carcinogenicity Signatures

curcumin 20.63 um perturbation at 3 h in HEPG2 (Carcinogenome)

Set type: small molecule perturbation
Association: gene-small molecule perturbation associations by differential expression of gene following small molecule perturbation
Measurement: gene expression by L1000 assay

Increased expression (51):
HSPA1A, CHMP6, AXIN1, GPER1, TIMM22, CIAO3, PPARG, STK10, MLLT11, HERC6, MAST2, EPHB2, EGR1, RPL3L, HSPA1B, TESK1, CHN1, GUCY2D, CACNG1, H2BC12, H2AB2, CORO1A, GNA15, SLC27A3, HPCAL1,
RETN, PYGM, PBK, BAG3, NOL3, CSTPP1, NTHL1, NCAPD3, FGF21, RGS16, POLE2, TWIST1, MYLK, PAF1, MKNK1, CACNA1S, MAMLD1, HRC, PTK2B, CDC45, PTPN6, KCNK1, RNF2, TEX11, LOC124900193,
ZSCAN26

Decreased expression (49):
- LDHD (lactate dehydrogenase D)
- HSD17B11 (hydroxysteroid 17-beta dehydrogenase 11)
- GET1 (guided entry of tail-anchored proteins factor 1)
- CDC25B (cell division cycle 25B)
- FASTKD5 (FASTK mitochondrial RNA regulator 5)
- GNAS (GNAS complex locus)
- MYC (MYC proto-oncogene, bHLH transcription factor)
- IER3 (immediate early response 3)
- VAT1 (vesicle amine transport 1)
- NT5DC2 (5'-nucleotidase domain containing 2)
- CDC20 (cell division cycle 20)
- CASP3 (caspase 3)
- BLCAP (BLCAP apoptosis inducing factor)
- PCNA (proliferating cell nuclear antigen)
- CCNB2 (cyclin B2)
- ZDHHC6 (zDHHC palmitoyltransferase 6)
- TLR4 (toll like receptor 4)
- MAT2A (methionine adenosyltransferase 2A)
- HEATR1 (HEAT repeat containing 1)
- RPP38 (ribonuclease P/MRP subunit p38)
- GOLT1B (golgi transport 1B)
- CIRBP (cold inducible RNA binding protein)
- SCAND1 (SCAN domain containing 1)
- ADO (2-aminoethanethiol dioxygenase)
- UBE3C (ubiquitin protein ligase E3C)
- KLHL21 (kelch like family member 21)
- GRWD1 (glutamate rich WD repeat containing 1)
- CASP7 (caspase 7)
- UTP3 (UTP3 small subunit processome component)
- SNX11 (sorting nexin 11)
- ZMIZ1 (zinc finger MIZ-type containing 1)
- SCAF8 (SR-related CTD associated factor 8)
- ABL1 (ABL proto-oncogene 1, non-receptor tyrosine kinase)
- PSRC1 (proline and serine rich coiled-coil 1)
- PTBP1 (polypyrimidine tract binding protein 1)
- ZBTB24 (zinc finger and BTB domain containing 24)
- TIPARP (TCDD inducible poly(ADP-ribose) polymerase)
- PIP4K2B (phosphatidylinositol-5-phosphate 4-kinase type 2 beta)
- TXNRD1 (thioredoxin reductase 1)
- DERA (deoxyribose-phosphate aldolase)
- CDKN2A (cyclin dependent kinase inhibitor 2A)
- TXLNA (taxilin alpha)
- SMC4 (structural maintenance of chromosomes 4)
- ST6GALNAC2 (ST6 N-acetylgalactosaminide alpha-2,6-sialyltransferase 2)
- ETFB (electron transfer flavoprotein subunit beta)
- PLEKHJ1 (pleckstrin homology domain containing J1)
- YTHDF1 (YTH N6-methyladenosine RNA binding protein F1)
- MAPK13 (mitogen-activated protein kinase 13)
- SPRR3 (small proline rich protein 3)
